STAT5 (DataSet_01_239)
Homo sapiens, KnockTF

Method: differential expression after knockdown or knockout of a transcription factor or cofactor; direction is not given

Most changed genes, in the source's order (500):
CTSE, MS4A3, EPB42, TAC3, TUBB2B, RNU12, TSPAN32, CGA, PHGDH, IFI6, CLEC4M, ACP5, KEL, S100A5, DDIT4, SAMD9, YPEL4, CYP11A1, HES1, NUPR1, CACNA1F, CALB1, SOFU1, CCL2, TBC1D3B,
TBC1D3F, VTN, BLOC1S1, PDE3B, MS4A4A, AHSP, CFAP70, TBC1D3P2, GTF2IRD2B, APOL5, CTH, IL18RAP, P2RX6, SCPEP1, KAT2B, CRYAB, P4HA1, PSAT1, SCARNA10, GSN, PBXIP1, G0S2, TRIB3, GLIPR2, CASTOR3P,
SUSD3, APOO, CYP3A5, LY6G6D, SLC22A4, ADA, RSAD2, TYROBP, ATF5, ENPP3, AQP3, INHBE, ZNF33B, ALDH1L2, SELPLG, PHLDA2, DCBLD2, GNS, ADGRV1, HEPACAM2, LGI2, ACSL6, SLC26A10P, RCN3, ALDOC,
PCK1, SCN9A, MIR21, HSPA1L, NEK1, CA9, SFXN3, APPBP2, FLACC1, CCRL2, WDR54, TMEM158, JOSD2, CHRNA5, BEST3, S100P, SNCG, CCND2, SRM, CCL26, RIPOR1, RPS24, CCNB1IP1, CYB5R1, RABL2B,
MBOAT7, HAPLN3, PTK2B, SCG5, EFHD1, RNU11, CHAC1, ANXA4, ACLY, TP53I3, SYCP3, TUBA1A, SHD, NEB, ETV5, ITGA5, MT1H, GABRG1, OBSCN, CSTA, SCARNA22, KLHDC1, LGALS3BP, BTG2, DPYSL2,
B4GALNT1, EGF, ITGA2B, IDH2, SELENOM, LOC100132356, SNORD95, EGLN3, HRC, GPX8, TRIM13, LIPH, ZER1, MYC, PEDS1, RAB31, NAIP, MTHFD2, RFX3, PCOLCE2, DENND5B, PIGH, SAMD9L, PPM1N, GLUD1,
IL11RA, PRKACB, MT2A, DLK1, SLC39A6, MRAS, WDFY3, TP63, AHCY, PIGQ, ZNF483, SP100, SYNPO2L, ALMS1, AIF1, RPL22L1, DNAH1, ZNF189, C11orf21, EEF1A2, TTPAL, PLPP2, ESR2, PAQR6, MYL5,
SP110, LONRF2, ARHGAP19, SMPD1, TRIB2, ARG2, ST8SIA6, MAP3K12, P2RX1, STC2, DIDO1, ARSB, SYT11, GLUL, ULBP2, QRICH2, FAM111A, MTMR11, OR51B5, IFI35, FCGR2A, GABPB2, RNF32, GPR52, SESN3,
FUT1, SELENBP1, WDR31, TENT5C, RNF24, FAM89A, C1orf116, CCNG1, H2AC25, GBE1, GDPD5, GLOD5, ZNF211, MBD5, RNASEL, HK2, ERBB3, RIGI, FAM178B, SPINK5, BAZ2B, LPAR5, EPOR, ZNF621, HOXB9,
LITAF, CENPBD1P, CRYM, CTSB, TEX9, DDIT3, LYST, NEK7, TMEM116, SECISBP2L, TUBB1, NAPEPLD, ZNF57, PSEN2, DRC9, ZNF583, UTRN, CLCN4, ZG16B, TRIM16L, TCP11L2, SLC4A5, ZYX, IL2RG, UFSP1,
SLC38A6, TOR3A, PTGS1, DBNDD2, SNHG32, ATG14, PIM1, ASS1, SCARNA11, VWDE, KCNRG, TIPE3, TMEM97, LYZ, PFKFB3, ROM1, PHTF2, PABIR3, SCARNA14, DOLK, MDK, WARS1, WDR73, TREML2, ZNF83,
BPNT1, OR2AT4, KIAA0513, SINHCAF, TCTA, ASPN, LOC153684, CRIPAK, POLN, TNRC6B, BBS9, TLCD3A, CD52, SNORD22, ZNF614, SYNGR3, ZNF84, SLC38A12, FAABTP, CMBL, GALT, MTHFD1L, PIK3R3, ZNF596, FAM135A,
GDF15, DNAJC28, ESRRB, ITPKA, CTSK, CYP19A1, GAL, TUBE1, SLCO1A2, PRMT2, PGK1, STXBP1, TXNDC12, CFHR1, ZNF117, FAM106A, FAHD1, KCNT2, MINDY1, EIF4EBP1, STK17A, DAPP1, HCST, EREG, B3GALT4,
CYFIP1, SPATA31G1, GCSH, SLC9A2, VIL1, FAIM2, AFMID, HACD1, GYPE, CMPK2, NAGK, MRPL16, KIFAP3, ATXN3L, CDCA7, PLEKHF1, ZNF251, SNORD31, TRIM21, ZNF165, RASGEF1A, CSRNP2, WASF1, TTN, STMN3,
CREBL2, RAB23, HPS1, SSBP2, ACSM1, TKT, ZNF425, ADORA2B, PARP9, CCDC7, NEK6, JUNB, CALCOCO1, ANKRD37, CPZ, TNFAIP3, PNCK, FIBCD1, MYO5A, VEGFA, RELN, GFUS, SDC3, ZNF546, ARHGAP28,
NOLC1, CFH, BHLHE40, USP39, THRB, BMPR2, RAP1GDS1, BICD1, SNORD27, DNAJB2, LRP10, PLXNA3, CNPY4, CLEC18B, LCA5L, RFLNB, SOSTDC1, SDC2, SHMT2, GABRA3, AIP, DSC1, PFDN1, SIDT2, ZNF480,
SLC39A13, ARSA, CFLAR, UBL3, OCEL1, ERG28, KRCC1, ANKRD52, CENATAC, ME2, NCAPD3, C3orf62, ZNF174, DOCK6, SLC46A3, KLHL17, HS1BP3, ATOH1, PDK1, IQCN, SLFN14, RASGRP2, MATK, EFHB, SIAE,
SAMHD1, NPFF, SLC66A1, NDRG1, LOC541473, CCDC141, SLC7A5, PI4KA, ATP10D, LCP1, RASGEF1B, HES6, SLC6A19, MAP3K2, SYT5, FHL2, FOSL1, TECPR2, CCDC116, TNNI2, TMPRSS11D, SANBR, PLEKHB1, QSOX1, SLC31A1,
TSPAN5, NEURL2, LINC02901, EXOC7, TAGLN, HERC4, SOS1, ECM2, STIM2, APLNR, RAB27B, GDA, CC2D1B, KLF10, SPINK6, NUDT8, IGF1, SLC27A3, PPM1E, RPAIN, LGALS4, CYB5A, PPP2R5B, CLU, SUCNR1,
CTSA, PGBD1, SERPIND1, HMCN1, H3C12, NINJ1, BNIP3, TRAPPC14, CD59, ZNF611, SLCO2B1, WDR44, MDP1, H2BC21, MICALL1, CYP4V2, AREG, FNBP1L, CDT1, ZNF540, NAA80, MELK, CEBPG, TXNDC8, GPR55
